Organism: Homo sapiens
Source: Enrichr library Microbe Perturbations from GEO
Set type: genes differentially expressed after infection
Resource: http://www.ncbi.nlm.nih.gov/geo/

Up-regulated or higher (306):
LINC00477, TTLL12, PTCH1, GPLD1, CCN4, ID1, RASGRP3, TMEM65, TLR4, OR5K4, ANAPC15, CCDC81, F2RL1, SNORD116-22, WDR87, TPTE2, TMEM87B, CPXM2, SMAP2, KIR2DS5, HS6ST2, SLC17A7, RPS6KA6, GZMA, TUBB2A,
SNORD115-48, CENPE, RFTN2, KCND1, ZNF29P, RPL29, MAP9, HSD17B13, ZNF578, SNORD115-32, KRTAP5-4, APOL5, H3C1, SLC44A4, NFYB, NDUFV1-DT, OR4N5, SLF1, PLPPR4, LRP2BP, VTRNA1-1, SNORD33, OAZ3, SNORD116-25, PAQR7,
MIR323A, MBL2, ZSCAN22, DEFB115, LINC00955, ERMN, PTPMT1, CHST7, DGKB, GPR84, KRT6B, TSHB, ZNF619, KCNH5, IL40, FAM167A-AS1, NPBWR2, SLC16A6, SLC7A13, SCARNA4, FCGR2A, CLEC6A, LINC00299, MIR149, TIMM10B,
THBS4, BOLL, CES1, PGM1, LOC440700, CXCR5, ZBTB41, CA1, LIPK, JPH1, PCDHB6, SMAD7, NLRC4, ADGRB3, H2BC18, GPAT3, SPATA4, SNORD82, SNORD63, LINC02903, PDILT, BIVM, MAP3K2, GCNT4, MAF,
SUPT20HL2, TAS2R31, MIR29A, MIR155HG, LINC00328, TMEM14EP, CFAP77, CA5BP1, REL, TXNDC8, FMO5, ZNF132, MICU3, SNORD68, RASL11B, SLC25A21, SNORD115-11, PLAC8, CCDC166, DBF4, SNORD114-6, DDAH1, SNORD116-13, SPIN2A, TAFA4,
METTL1, SNORD115-24, GYPA, FBXL22, LOC286359, ACSL5, IFI35, LOC645261, FAM95C, ACTR3C, MIR34B, LILRA3, SNORA13, RLN2, OR52D1, OR3A1, IGLON5, MIR124-1, ZC3H12B, EVI2A, UGT2B7, SVIP, ELMOD2, CD86, DYDC2,
OR7A10, SLC2A13, SYBU, FAM131C, LOC400968, PMCHL1, KIF20B, KLHL4, RRH, GABRA2, CCDC190, OR5K1, NIPSNAP3B, MIR431, OAS2, PIEZO1, PLP1, SNORD116-29, PPEF2, RAB40AL, SNORD45B, SNORD116-12, VGLL1, LOC284788, FRG2C,
CYP4Z1, UTS2B, ENAM, TMOD4, CCDC54, ENTHD1, ENO3, ST8SIA6, ARHGAP31, DLX2, DEFB109B, PTPRD, ZNF663P, KRTAP19-6, SNORD24, SLC5A2, PSMD5, EFHD2, FLJ45825, ALG3, ZNF443, SNORD116-24, HPCA, DNAJB4, CADM2,
LOC344967, SPIC, ADAM20P1, VWC2L, DGCR11, TMEM229A, LAIR2, KCNJ1, ICAM4, OR2M7, GABRA4, CCL22, SESN3, TTTY13, LOC100506990, MIR153-1, DYNLT2B, ADAM21P1, PMCHL2, EPHX2, MMAA, SAMD9, SSPN, MIR9-2HG, CSH2,
LXN, ZC3HAV1L, SPANXB1, MIR181A1, CDH12, SNORD58A, PDC, THEMIS2, ARHGDIB, ENPP3, ARL9, AKNAD1, GDNF, GZMH, PAGE2, OR1N2, SNORA51, ATP6V1E2, KCNJ9, FSCB, LRRC41, DEFB133, OR10J1, NLGN4X, RPGRIP1L,
AVPR1A, DYNLT3, PRAF2, ACTRT2, ORM2, OR2T27, HCP5, MTERF1, TNIP3, SPEN-AS1, FSCN1, OR4K1, IFI44L, LINC02912, SULF1, OR8G5, THAP2, PCDHB10, C6orf15, PRSS50, SNORD116-26, LINC00693, GNG3, TMIGD1, OR10T2,
MIR101-2, FBXL21P, PPL, EDDM3B, ZNF781, SLC35A3, MED20, OPN1MW, GSTO2, SNRPN, FGF11, ZFP14, MTLN, SPINK6, BTBD8, LYPD4, TRHDE, TNFSF13B, PAK5, TPTEP1, LINC00487, AOPEP, UBQLN3, STX5, HSPA14,
VAT1L, OR2A2, RBMXL3, SNORD116-27, LINC01124, LOC646903

Down-regulated or lower (294):
AADACL2, ADHFE1, AKAP5, ALDH1L2, ALDH8A1, AMPD1, ANKRD35, APOBEC2, APOL4, AQP4-AS1, ARB2BP, AREG, ASNS, ATF7IP2, C10orf62, C1QL2, C1QTNF9, C2, C4orf33, C5orf52, CA5A, CADPS, CALML6, CAMK2A, CATSPER3,
CCDC122, CCDC191, CCER1, CCL4, CD1A, CD226, CD24, CDHR1, CDRT4, CFAP107, CHDH, CLC, CLDN24, CLRN3, CLYBL, COL18A1-AS1, COLEC12, CRIPAK, CRISPLD2, CRP, CRYGB, CTH, CUZD1, CYP20A1, CYP24A1,
CYP2F1, CYP4F2, CYP4Z2P, DDIT3, DEFB106A, DEFB126, DEFB128, DLEU2, DNAJA4, DNAJB7, DNAJC5G, DPPA5, DSTNP2, DTX2, DYNLT2, ENTPD1, EPB41, EPCAM, FAIM, FAM76A, FBXO16, FBXW10B, FFAR4, FGF13, FLJ13744,
FLJ16171, FLJ20712, FLJ25715, FLJ30064, FLJ36000, FLJ40536, FLJ46010, FOXP2, FRMPD2, FSCN2, FSCN3, GABPB2, GBA1LP, GDPD3, GEM, GEMIN4, GGH, GIN1, GNGT1, GPC5, GPM6A, GPR61, GTF3C6, HACD1, HAO1,
HINT2, HSP90AA6P, HTATIP2, IDO2, IGBP1P1, IGHD, IGSF9B, IHO1, IL26, INSRR, IRF1, ITGB1BP1, KCNIP4, KCNMB1, KLHDC1, KLHL21, KRT33A, KRT71, KRT81, KRTAP19-2, LCE2D, LGALS13, LINC00221, LINC00272, LINC00951,
LINC01356, LINC02901, LINC02915, LOC100129033, LOC100130876, LOC100132005, LOC100288884, LOC100507191, LOC100507646, LOC399898, LOC441178, LOC441233, LOC728323, LPA, LRRC73, LRTM3, LYRM9, MAB21L3, MACC1, MAGEB18, MAGEB6, MAPK10, MAPKAPK5-AS1, MDP1, METTL2A,
MICOS13, MIR103B2, MIR133A1, MIR200A, MIR219A2, MIR221, MIR224, MIR3074, MIR30A, MIR520B, MIR93, MIRLET7E, MIRLET7G, MMP1, MMP3, MREG, MRGPRD, MST1, MTARC2, MTNR1A, NACA2, NOCT, NOL4, NUPR1, NXPE1,
OR10A4, OR10G3, OR13C3, OR1S1, OR2L8, OR2T1, OR4B1, OR4D9, OR4F13P, OR51I2, OR52E2, OR5A2, OR5AR1, OR6S1, OR7A17, OR7E24, OR9H1, OTUD1, OVOS2P, PAGE2B, PCAT4, PCK2, PCOTH, PHF11, PLAAT2,
PLEKHO1, POM121L12, POM121L2, POM121L4P, PPP1R1C, PRAMEF6, PRH2, PSG3, PSG8, PTTG3P, RAD9B, RCSD1, RFX8, RIIAD1, RPL34-DT, RRM2, RUNDC3B, RXFP1, SAMD5, SCARNA10, SCARNA14, SCG3, SCIN, SCX, SGTB,
SH2D7, SIGLEC14, SLC11A1, SLC15A2, SLC17A1, SLC25A16, SLC5A4, SLC7A11, SMIM14, SNORA29, SNORA30, SNORA61, SNORA70G, SNORD103B, SNORD115-33, SNORD1A, SNORD20, SNORD4A, SNORD59B, SNORD75, SNORD77, SPATA31J1, SPATA8, SPP1, SPSB4,
SRD5A2, SRPX, ST8SIA2, STAT4, STEAP2, STEEP1, SUGT1P1, SULT1A2, SYT6, TAF13, TAS2R43, TFAP2B, TGIF2LY, THRSP, TIPIN, TLE1, TMC2, TMEM202, TMEM78, TMPRSS7, TMT1A, TNFRSF21, TRIB3, TRIM61, TRPC2,
TSLIG1, TSPAN12, UBL4B, UGT2B4, UIMC1, VN1R1, VWA5A, WASIR2, ZAP70, ZCCHC24, ZNF232, ZNF385D, ZNF440, ZNF503-AS2, ZNF587B, ZNF713, ZNF818P, ZNF841, ZNF846

Gene list: polyomavirus JC virus (JCV), SVG-5F4 clone_human_fetal glial cells_GDS4852_microbe:124
Study: GDS4852
